Cell-essential genes and growth restrictive genes in SUM159R
Homo sapiens, BioGRID ORCS

Genes with a negative score are depleted upon KO and represent genes essential for proliferation in a BBDI-resistant breast cancer cell line.|Genes with a positive score are enriched upon KO and represent genes that are normally growth restrictive in a BBDI-resistant breast cancer cell line.

Cells: SUM159R (Breast Cancer Cell Line)
Setup: Timecourse, 5 Passages
Phenotype: cell proliferation
Library: Liu Human CRISPR Knockout Library (CRISPRn H1 H2, H1/H2) (CRISPRn, knockout, Cas9)
Format: Pool, positive and negative selection
Genes scored: 18460
Analysis: MaGeCK
Hit criterion: Score.1 (Log10 (p-value)) <= -3.0 OR Score.1 (Log10 (p-value)) >= 3.0
Study: Shu S (2020), PMID 32416067

Hits (594):
PAWR, ROCK2, BANF2, RHOA, ZNF587B, GNAZ, DYNAP, IFNGR2, GSK3B, TC2N, APOL5, SRY, PRND, TTR, XPO6, WDR53, HMGN5, CHI3L1, RAB12, USP17L8, ACTN1, DTNA, MYO18B, CEP76, SPACA5B,
LIMK2, CHCHD2, ZNF737, CBFB, TREM1, EBF2, GYPE, RINL, APOBEC3A_B, OR51L1, PIAS2, AGTR1, SLCO1B1, ZNF33A, KLHL26, SLC26A2, ETS1, PPP3R1, NOP9, PABPC1, METAP1, PNPT1, EIF3A, KCTD10, RHOBTB1,
MRPL15, FEN1, CDCA8, ATXN10, CEBPZ, FBXO2, DCTN2, SPCS3, MON2, MRPL39, CYCS, LAGE3, SP2, GPKOW, BRD7, CDCA5, PHF5A, PHB1, RBM25, MASTL, DYNC1H1, COPS3, USP5, CTPS1, XRCC6,
RSAD1, PEX6, EHMT1, CHD4, STX18, ERCC2, TSEN54, DCAF1, EMC1, TEX13A, SLC25A26, EXOSC5, PELO, GTF2E2, PSMC4, AURKAIP1, ARF1, RPL29, NOL11, EFR3A, RPS15A, DUSP12, MRPL41, CIAO3, PDCD11,
RPS15, VPS16, MED30, TRMT6, CAP1, EARS2, TBC1D3B, METTL16, MED18, VPS33A, SUDS3, NUS1, USP17L25, GTF2B, ZPR1, TBC1D3C, TAF2, MRPS5, ADSS2, NOC3L, MRPL46, OGDH, RPL18, LTO1, INTS9,
HCFC1, SFPQ, KAT8, SDHB, MRPS11, CWC15, RPL10A, NUP98, COPS6, FAM86B1, RABGGTA, EFL1, PER1, POLE, GEMIN4, MYBBP1A, H3C13, UBA3, VPS28, TKT, SSU72, PSMB1, DDX49, EIF4A1, NOM1,
PPIL1, CFL1, RPS9, FPGS, RARS2, ZMAT2, ISY1, RUVBL1, PDCD2, PCDHA5, INO80B, POLR3E, LARS1, NOL9, LSG1, COX5A, RPS2, RPP38, NEDD8, TARS1, USP17L27, RPS10, SCD, PISD, DNMT1,
PRMT1, IMMT, NIP7, SLC39A7, TEX10, ANLN, GLE1, MTOR, PRPF6, RARS1, RPL23A, DDX55, INTS6, PPAN, INCENP, WDR18, PSMA7, PREB, SLC25A3, SPANXA1, CGB2, NSF, PRP4K, TRPM7, TINF2,
PKM, ERAL1, METTL1, TBL3, DHX9, CARS1, ABCE1, CDC23, TSEN34, VHL, TRAPPC4, COX15, ELP5, RRS1, TMEM41B, TFAM, POLRMT, TRNT1, ESPL1, TUBGCP6, RHOXF2B, POLR2E, SMC4, GRWD1, URB2,
GEMIN8, SRP72, DENR, HARS2, SRP68, RPLP1, ZBTB11, WDR25, GPN3, UBE2A, MCM6, MRPS7, SUPT4H1, DOLK, FAM50A, SNUPN, UQCRFS1, F8A2, ALDOA, EXOSC6, NAA25, TNPO1, THOC5, VPS25, TUFM,
IARS2, ADSL, AFG2A, PPP2CA, PPAT, RPL4, RPL30, POLR1B, RRP1, SHQ1, DDX56, DPH3, ELOC, USP17L29, ACACA, DIS3, FARSB, 729574, CSNK2B, RNF4, RPS11, KIF18A, SDHA, MRPL38, GTF3C3,
USP17L15, H3C15, EIF4G1, RPL17, CDK9, NAMPT, WAPL, RFT1, HNRNPL, LONP1, TIMM10, LAMTOR2, SNRNP35, IMP3, CCT4, MCMBP, SRBD1, UTP18, UBE2I, SDAD1, SREBF1, MVK, CTC1, DOHH, ATP5F1B,
METAP2, IARS1, RTTN, NFS1, MED26, HSPE1, FNTA, SRRD, NCBP1, CINP, TAF1, ATP6V1B2, GINS1, HARS1, COX10, EIF3C, TTC27, GFM1, RABGGTB, NOB1, DDB1, TBCD, LARS2, EMG1, NVL,
DCPS, RFC5, PSMG4, POLR1C, ILF2, ZBTB17, SNAPC2, TMCO6, RPS19, LAS1L, RBM17, RPS18, RRP9, TSLIG1, ATIC, TRMT5, GINS2, MRPL34, OGT, MAD1L1, NOLC1, ARIH1, EIF2B2, POLR3A, UBE2N,
POLD2, GINS4, DDX3X, PAICS, SOD2, ATP6AP1, ATRIP, GATB, RPL18A, DICER1, NUCLEOLIN, SART3, THOC3, GOLGA6L22, TRAIP, TBCB, PGP, AHCY, F8A3, UQCRC1, NUP62, ATP6V0D1, HAUS5, POP7, POLG2,
POLR2L, EIF2S3, DDX51, RFC2, ARF6, TONSL, PFAS, DNAJA3, OIP5, TTI2, DHPS, RPL26, SRP9, ELAC2, UBR4, WDR55, PGD, RAD51, TP53BP1, CYC1, UHRF1, MRPS34, SRPRA, NDUFAB1, RCC1,
AURKB, SLC7A5, ABCB7, ENO1, UTP20, PFDN2, PPP4C, MYC, DDX47, RPE, SUPV3L1, GART, SEC22B, HUWE1, HNRNPU, NMNAT1, RPAP1, COPS4, COPS5, MRPL57, ADAT2, ZNHIT2, POLR3B, CSTF1, PRPF8,
AARS1, TOP1, WARS1, GTF3C4, NUP85, YARS1, PGS1, NCBP2, EIF3D, DDX18, RBM19, SRRM2, GTF2H3, ELP3, NCAPD2, PMF1, TOMM20, ISG20L2, BANF1, SCO2, WDR5, CDIPT, TUBB4B, PPP1R12A, MARS1,
EIF2B1, DHX37, H2AC14, NOC4L, IDH3A, CTU2, RPS27, YARS2, LSM2, NLE1, CPSF4, CXXC1, IMP4, NSMCE3, DHX33, INTS10, PMPCA, FTSJ3, ACO2, NUDT21, POLG, IMPDH2, DHX15, USP17L12, RPTOR,
WDR12, INTS5, PRPF4, GPN2, ACTL6A, UBA1, VARS2, VMP1, RPS5, NOP2, ALYREF, SARS2, GFER, ALG2, POLR3K, WDR82, NELFCD, PRPF19, SUPT5H, CMTR1, EEF1A1, SNF8, WDR73, HSCB, NUBP1,
RACK1, EEF2, PTPMT1, CUL3, TUBG1, RUVBL2, HDAC3, NOP10, MVD, MCRS1, TOE1, PWP2, MRPL37, GCN1, WDR77, CENPA, RCL1, AAMP, FARSA, PCBP1, RPS28, ACTR1A, MOCS3, NHP2, CIAO1,
PRMT5, ELP1, MTHFD1, UBE2M, TIMM44, ATR, NUBP2, EIF6, NOL6, AARS2, TARS2, DNAJC11, BRAT1, KTI12, FH, RTCB, HEMK2, GPS1, MARS2, PDCD7, GTF3C5, POLR1H, VARS1, SCAP, WDR74,
IPO13, PGK1, UMPS, TOMM40, GMPS, YRDC, RPP21, POP1, DDX11, DHX30, CPSF1, OSGEP, QARS1, GMPPB, GNB1L, MCM4, ATP6V0C, USP17L18, GGPS1, ALG1, DTYMK, PFN1, PGAM1, MRPL12, FDXR,
ACTB, UBA2, TAF1C, WASHC1, TSR2, NPLOC4, EXOSC8, POLR3H, WDR1, NDOR1, URB1, AFG2B, EXOSC4, GTF2H4, BCS1L, SF3B3, ELP6, NELFB, CAD
